Organism: Homo sapiens
Source: Enrichr library LINCS L1000 Chem Pert Consensus Sigs
Set type: genes differentially expressed after treatment with a drug or compound
Resource: https://maayanlab.cloud/sigcom-lincs/#/Download

Up-regulated or higher (248):
AADAC, ABCC4, ABHD6, ACAT2, ACLY, ACP5, ACSL4, ADAMTS1, ADGRG6, AHR, ALDOC, ALOX15B, AMIGO2, AQP3, ARHGAP29, ARHGEF3, ARMCX1, ARNT2, ASCL1, ASPA, ATP6V1A, ATRX, BASP1, BCHE, C1S,
C7, CA9, CALHM2, CALML5, CALR, CCDC28B, CCL22, CCNG2, CD164, CD40, CD52, CDC25B, CEMIP, CFB, CKS2, CLIC4, COMMD8, COX7A1, COX7B, CRYZ, CSTA, CSTB, CTSH, CTSK, CXCL2,
CXCL5, CYB5A, CYCS, CYP1B1, CYP3A5, CYP51A1, DAB2, DBI, DCPH1, DDIT4, DHCR24, DHCR7, DHRS2, DMXL2, DNAJB9, DOK5, DPYS, DRAM1, DSC3, DSTN, DUSP11, EBP, ELOVL6, EPS15, ERG28,
ESR1, ETNK1, FADS1, FADS2, FAIM2, FASN, FBXL12, FDFT1, FDPS, FMR1, FXYD3, GABRE, GAS1, GATA3, GLRX, GMFB, GNG12, GPER1, GPNMB, GPR137B, GREM1, HELLS, HERPUD1, HMGCR, HMGCS1,
HNMT, HOPX, HOXB2, HOXC6, HPGD, HSD17B12, HSD17B7, HSPA8, IDH1, IDI1, IFNGR1, IGFBP2, IKBKE, IL17RB, IL1R1, IL1RN, INSIG1, INSIG2, IPO13, ITPRID2, KMO, L1CAM, LAMTOR3, LDLR, LGALS1,
LGALS3, LIMA1, LIPA, LRIG1, LSM8, LSS, LUM, MAB21L2, MAF, MAFB, MAGT1, MEIS1, MELK, MFAP4, MGP, MKKS, MME, MNAT1, MREG, MRPS16, MSLN, MSMO1, MVD, NAT1, NFASC,
NMI, NNMT, NPY1R, NR2F2, NR3C1, NREP, NRN1, NSDHL, NSG1, NTS, NUPR1, NUSAP1, PAH, PANK3, PAPSS2, PCK1, PCLAF, PCNA, PDZRN3, PEX3, PHGDH, PIK3C2B, PIK3IP1, PLEK, PLEKHA5,
PLN, PLSCR4, PNPLA3, PPP1R13B, PPP1R3C, PRDX3, PRRG1, PRUNE2, PSD3, PSMD10, PTEN, PYROXD1, RAB29, RAB33A, RAB9A, RAP2A, RAPGEF5, RDH11, RFTN1, RGL1, RGS13, RIN2, ROBO1, RPS27L, RUFY3,
S100A7, SAP30, SC5D, SCD, SCGB1D2, SELENOT, SERPINB5, SEZ6L2, SFXN3, SGK1, SH3BGRL, SIRPA, SLC1A1, SLC24A3, SLC2A6, SLC38A2, SLC38A6, SNCAIP, SPIB, SPINK1, SPON2, SPP1, SQLE, SREBF2, STX7,
SULT1C2, TCEAL9, TFF3, TFPI, TFRC, TGFBR3, THBS2, TM4SF20, TM4SF4, TMEM100, TMEM45A, TMEM97, TOB1, TOP2A, TOX3, TRIM2, TSC22D3, TSPAN8, TXNDC9, TYRP1, VCAM1, WASHC4, ZFAND6

Down-regulated or lower (246):
CEP70, SHC1, USP7, MSRB2, FZD6, ELL2, FOXO1, RUVBL2, PPP1R14B, CDA, CHST12, ARHGAP45, C5AR1, KHNYN, RSL1D1, TRIM28, FPR1, SNCA, LTF, RUBCN, RPS4Y1, PLVAP, CEACAM8, GADD45B, VPS51,
FRS2, TARBP1, ERAP2, FHOD3, ETFB, BAG3, GSTM3, ZNF331, GRWD1, RRP12, GASK1B, ZBTB38, STC1, G0S2, EIF4G3, SURF1, CKAP4, RUBCNL, CLPB, BOP1, SRM, RGS2, HIC2, BPI, CSGALNACT1,
ADD2, ARL4A, ODC1, TUFM, PLK2, FCN1, MEPCE, FOSB, TGFBR2, ASL, NSUN5, TSPAN7, DUS1L, S100A12, CREB1, MAGEA3, PLPP3, EREG, PRPF4, NCBP2, SH3GLB2, PABPC4, C1QA, OXTR, PMPCA,
DEFA4, R3HDM4, EGR1, CASP10, FMO2, PDP1, CCN2, FUS, ALDOA, FOSL1, AGTPBP1, MRPS2, CIRBP, SNRPA, TAGLN, TCFL5, CD151, DLC1, PROM1, DNTT, GALE, MET, ASCC2, CD93, RHOBTB3,
S100A9, NR4A2, DNAJC2, LAPTM5, SPATS2L, MXRA7, EPHB2, CD1D, DIRAS3, TGM2, CEBPZ, HSPA6, TNFRSF12A, HSPD1, BSPRY, CRISP3, TBC1D1, HERC5, TAL1, AREG, YME1L1, CCNE1, F2RL1, CHMP4A, DRAP1,
ITGAM, SELL, ACTA2, NCOA1, MLF1, TNNC2, EPCAM, SEC62, FUCA1, CCDC85B, SERPINB6, UBE2S, SF1, PLAAT1, CCDC86, RASA1, LEF1, FYB1, CX3CL1, CAPNS1, CLDN4, C1QB, METTL22, DPM2, EDF1,
PADI2, CD74, RRS1, CHPT1, PAN2, IKZF1, NETO2, BUD23, BZW2, PPP1R15A, UBE2G2, INHBB, GPX3, ADGRA3, CHST15, ZNF586, AP2M1, TALDO1, PIEZO1, DUSP1, COG7, HMBS, PAEP, TRAP1, RCAN1,
TREM1, GIMAP4, PRPF31, MEF2C, DDX41, ID3, CD14, CDK5RAP3, MPP1, RPS5, TCTA, GPI, TGFB1, ACTN1, NMRK1, CSRP1, SPARCL1, ANGPT2, CREB3L2, ITGA6, TENT5A, SLC12A7, MT1E, PLBD1, BSCL2,
HIP1, CXCL13, NUDT1, EMC8, TMEM185B, KLF9, UBAC1, HOMER1, RGCC, CDC42EP3, RFC2, GIMAP6, CRISPLD2, EFNB2, ACKR1, CNN1, ZPR1, MAN1B1, HCLS1, PADI4, ID1, BAG6, SIRT3, GNAS, PFN2,
SPATA20, CKB, PPT1, LSG1, POLR2I, ADA2, AK1, CAVIN1, CTSZ, RNF10, TSPAN13, PGGHG, PRMT1, UBE2M, VPS28, PSMD2, VWF, POSTN, HRAS, ACTG2, MARCKSL1

Gene list: Loperamide
